Characterizing 3T3-L1 Altered Dnmt3A GSE104508 2
Mus musculus, Enrichr library RNAseq Automatic GEO Signatures Mouse

Study: GSE104508
Set type: genes differentially expressed between conditions of a GEO RNA-seq study

Up-regulated or higher (250):
A530016L24Rik, Aacs, Abcd2, Ackr3, Acly, Acp5, Acsbg1, Acsl1, Acta2, Actb, Actg1, Adipor2, Agt, Ak4, Aldoa, Angptl4, Ankef1, Anln, Anxa2, Anxa3, Anxa8, Aoc3, Ap3s1, Apcdd1, Apln,
Arhgap29, Arl4a, Armcx4, Arrdc3, Arrdc4, Art3, Atf3, Atoh8, Atp13a3, Bltp3b, Bmpr1a, Bnip3, Brca1, Brwd3, Bsg, Btg1, Btg2, C9orf72, Ca9, Cav1, Cavin1, Ccdc80, Ccl11, Ccn1, Cd109,
Cebpd, Chp1, Chsy1, Cidec, Cish, Col6a3, Cyb561, Dnmt3a, Dram1, Dusp22, Dusp5, Dusp6, Dync2h1, Egln1, Egln3, Egr1, Egr2, Eno1, Eno1b, Eno2, Enpp2, Eps8, Ero1a, Fabp4, Fam110c,
Fam162a, Fat1, Fbln2, Ffar2, Flna, Fos, Fosl1, Foxf2, Gapdh, Gbe1, Gdf5, Ghrh, Gm13394, Gm28438, Gm5537, Gm7336, Gpr15lg, Gpr35, Grem2, Gys1, H1f3, H4c18, H4c4, Hcar1, Hcar2,
Higd1a, Hmox1, Cpd, Hp, Hsd11b1, Htra3, Id1, Id2, Ier2, Ier3, Ier3ip1, Ifrd1, Igf1, Igfbp4, Igfbp7, Ikbkg, Impg2, Irs2, Junb, Kctd12b, Kctd15, Kdm3a, Kdm4b, Klf10, Klf6,
Klhl2, Krt79, Lama4, Lamb3, Lamc1, Lbr, Lcor, Ldb3, Ldha, Lfng, Lgals12, Lgals3, Lnpep, Lpl, Lrg1, Lrpap1, Lrrc58, Maff, Mapk6, Masp1, Mcam, Mgst1, Mia2, Mif, Msh3,
mt-Atp8, mt-Co1, mt-Co3, mt-Cytb, mt-Nd5, Mt1, Mthfd1l, Mttp, Mxi1, Myadm, Myof, Nab2, Nid1, Nr1d1, Nrip1, Nrn1, Nrp1, Id3, Osmr, P4ha1, P4ha2, Pak3, Pals2, Pdk1, Pdk3,
Peg10, Pfkl, Pgam1, Pgam1-ps2, Pgk1, Pgk1-rs7, Phkg1, Pim3, Pkm, Plin1, Plod1, Pold4, Pparg, Ppp1r15a, Ppp1r3c, Prelid1, Prelid2, Prlr, Prps1, Psat1, Psma1, Ranbp3l, Rara, Rasl11a, Rnf125,
Zfp36, Sacs, Sbno2, Sc5d, Scarb1, Sdc4, Sec23a, Seh1l, Selenbp1, Sema3g, Serpina3n, Serpine1, Sigmar1, Slc1a3, Slc1a4, Slc25a1, Slc25a10, Slc25a34, Slc2a1, Slc44a1, Slc4a4, Slc4a7, Slc5a3, Socs2, Sorbs1,
Sort1, Spidr, Spry4, Steap4, Surf4, Syn2, Timp4, Tlcd2, Tmem109, Tmt1b, Tmtc4, Tnfrsf12a, Tpi1, Trp63, Tsc22d1, Tspan4, Ttn, Uck1, Ugdh, Ulk2, Vcan, Vps13c, Vsir, Xbp1, Zeb2

Down-regulated or lower (250):
Stat2, Csprs, Dpt, Cyp2e1, Igsf10, Mx2, Mylip, Slc16a1, B4galt5, Gm6644, Mmp2, Ldhb, Nmnat2, Ogfr, Sned1, Mfap4, Prdx6, Atp13a2, Twf2, Msi2, Ifi47, Pbxip1, Srpx2, Sema3a, Gvin2,
Isg15, Mthfr, Ifit1bl2, Gabarapl1, Sp110, Ogn, Eif2ak2, Tgfbr2, H2-T22, Dtx3l, Zbp1, Ube2h, Pi4ka, Ptn, Irf9, Olfml3, Ifih1, H2-Q4, Pdgfra, Dcn, Slc6a2, Stat1, Parp14, Slfn9, Naglu,
Ifit3b, Gsn, Plcd1, Xaf1, Iigp1c, Plscr2, Trim12c, Tgm2, Gsta4, Fstl1, Rsad2, Phf11d, Trim21, Lgals9, Tmem140, Rnf213, Aspg, Oas3, Igsf3, Idh2, Mturn, Itm2b, Gys2, Ifitm3, Ddx60,
Eln, Adar, BC034090, Ddr2, Akr1b1, Arpp19, Tmem64, Iigp1, Adamts6, Scrn1, Gmfb, Apod, Mrc2, Xdh, Gm7582, Itpr1, Cmpk2, Ctsk, Sema3c, H2-T23, Atp2a3, Chpt1, Lum, Rin2, Apol9a,
Gm15433, Gbp9, Snn, Itgbl1, Srsf5, Mmp11, H2-T11-ps, Egfl7, Cmtr1, Svil, Gaa, Igf2r, Mmp13, Slc43a2, Ifi203, Sertad4, Trim34a, Ostm1, Slco2b1, Dtx3, Gpsm1, Ralgds, Oaf, Nacc2, H2-K1,
Mapt, Agpat2, Apol9b, Oasl2, Mpeg1, Dgat2, Col11a1, H2-T24, Gm12250, Adcy7, Rab3il1, Col10a1, Prss23, Tap1, Acacb, Gbp3, Ly6e, Mgp, Vcam1, Irf7, Parp10, Irgm2, Irgm1, Gbp6, Gpam,
P2rx4, Ifi27, Sp100, Aspa, Sema7a, Cfh, Add3, Ephx2, Gbp10, Tnfrsf25, Agrn, Gas6, Snx30, Ifi30, Gbp2, Znfx1, Olfml2b, Zhx3, Itpr2, Akr1c14, Oas1b, Cgnl1, Tap2, Ifit2, Bst2,
Psmb10, Clk1, Dpep1, Tsc1, Ptger1, Parp12, Ctns, Got1, Marcks, Rsrp1, Zc3hav1, Ppargc1a, Thrsp, Oas1a, H2-D1, Mfsd1, Ezh1, Rtp4, Ifi44, Ermp1, Gxylt2, Scg2, Lix1l, Ppp1cc, Oas2,
H2-T10, Appl2, Slc25a42, Ifit1, Gm7609, Pdxk, Igtp, Ly6a, Rigi, Tor3a, Zcchc24, Lgals3bp, Capn6, Colec12, Herc6, Trim34b, Uba7, Lamp1, Gm2619, Eya1, Oas1g, Uap1l1, Pnpla7, Pald1, Parp9,
Slc40a1, Arhgdib, Mx1, Ifi35, Slfn2, Klhdc10, Tbc1d20, Nlrc5, Lmo7, Ifit3, Slc6a6, Dhx58, Trim30a, Samd9l, Slfn8, Psmb9, Dpp7, Usp18, Hexa, Glul, Zfyve26, Gbp7, Ifi27l2a, Helz2, Tfpi
